# CPC008 PC3 24H-ncgc00182823-01-10.0

Organism: Homo sapiens
Source: Enrichr library LINCS L1000 Chem Pert
Set type: genes differentially expressed after treatment with a drug or compound
Resource: https://clue.io/

Up-regulated or higher (46):
- AAGAB (alpha and gamma adaptin binding protein)
- ABHD6 (abhydrolase domain containing 6, acylglycerol lipase)
- ADGRG1 (adhesion G protein-coupled receptor G1)
- APEH (acylaminoacyl-peptide hydrolase)
- ARID4B (AT-rich interaction domain 4B)
- ATG12 (autophagy related 12)
- ATP6V0E1 (ATPase H+ transporting V0 subunit e1)
- BEX4 (brain expressed X-linked 4)
- CA3 (carbonic anhydrase 3)
- CEP104 (centrosomal protein 104)
- CEP76 (centrosomal protein 76)
- CEP97 (centrosomal protein 97)
- CLCNKB (chloride voltage-gated channel Kb)
- CPD (carboxypeptidase D)
- DUSP6 (dual specificity phosphatase 6)
- DYRK3 (dual specificity tyrosine phosphorylation regulated kinase 3)
- ERG28 (ergosterol biosynthesis 28 homolog)
- GZMK (granzyme K)
- HAX1 (HCLS1 associated protein X-1)
- HEXIM1 (HEXIM P-TEFb complex subunit 1)
- IGF1R (insulin like growth factor 1 receptor)
- ITGA2B (integrin subunit alpha 2b)
- L1CAM (L1 cell adhesion molecule)
- LSM14A (LSM14A mRNA processing body assembly factor)
- MARS1 (methionyl-tRNA synthetase 1)
- MLEC (malectin)
- MRPL15 (mitochondrial ribosomal protein L15)
- MSX1 (msh homeobox 1)
- NPRL3 (NPR3 like, GATOR1 complex subunit)
- PARM1 (prostate androgen-regulated mucin-like protein 1)
- POLR1HASP (POLR1H antisense, pseudogene)
- TCF21 (transcription factor 21)
- TNFSF13 (TNF superfamily member 13)
- UBR7 (ubiquitin protein ligase E3 component n-recognin 7)
- XBP1 (X-box binding protein 1)
- YWHAE (tyrosine 3-monooxygenase/tryptophan 5-monooxygenase activation protein epsilon)
- ZNF839 (zinc finger protein 839)
- ZNF84 (zinc finger protein 84)
- ZNF93 (zinc finger protein 93)
- ZNHIT1 (zinc finger HIT-type containing 1)
- ZNRF4 (zinc and ring finger 4)
- ZP2 (zona pellucida glycoprotein 2)
- ZPBP (zona pellucida binding protein)
- ZRSR2 (zinc finger CCCH-type, RNA binding motif and serine/arginine rich 2)
- ZZEF1 (zinc finger ZZ-type and EF-hand domain containing 1)
- ZZZ3 (zinc finger ZZ-type containing 3)

Down-regulated or lower (39):
- ABR (ABR activator of RhoGEF and GTPase)
- ACADL (acyl-CoA dehydrogenase long chain)
- ADRB2 (adrenoceptor beta 2)
- ADRB3 (adrenoceptor beta 3)
- AP3S2 (adaptor related protein complex 3 subunit sigma 2)
- ARSD (arylsulfatase D)
- ATP2B1 (ATPase plasma membrane Ca2+ transporting 1)
- CASP2 (caspase 2)
- CBFA2T2 (CBFA2/RUNX1 partner transcriptional co-repressor 2)
- CCL5 (C-C motif chemokine ligand 5)
- CCZ1 (CCZ1 vacuolar protein trafficking and biogenesis associated)
- CD207 (CD207 molecule)
- CGREF1 (cell growth regulator with EF-hand domain 1)
- CIB2 (calcium and integrin binding family member 2)
- CIRBP (cold inducible RNA binding protein)
- COG7 (component of oligomeric golgi complex 7)
- CSTF1 (cleavage stimulation factor subunit 1)
- DENR (density regulated re-initiation and release factor)
- DLEC1 (DLEC1 cilia and flagella associated protein)
- DNPH1 (2'-deoxynucleoside 5'-phosphate N-hydrolase 1)
- EHMT1 (euchromatic histone lysine methyltransferase 1)
- EP400 (E1A binding protein p400)
- EPB41L1 (erythrocyte membrane protein band 4.1 like 1)
- EXTL1 (exostosin like glycosyltransferase 1)
- FUT9 (fucosyltransferase 9)
- HFE (homeostatic iron regulator)
- IFI44L (interferon induced protein 44 like)
- IGHM (immunoglobulin heavy constant mu)
- IMPDH1 (inosine monophosphate dehydrogenase 1)
- KXD1 (KxDL motif containing 1)
- LHX1 (LIM homeobox 1)
- METRN (meteorin, glial cell differentiation regulator)
- MTCL1 (microtubule crosslinking factor 1)
- PIN1 (peptidylprolyl cis/trans isomerase, NIMA-interacting 1)
- SMC4 (structural maintenance of chromosomes 4)
- TMCO1 (transmembrane and coiled-coil domains 1)
- TSEN2 (tRNA splicing endonuclease subunit 2)
- WIPI1 (WD repeat domain, phosphoinositide interacting 1)
- ZNF586 (zinc finger protein 586)
